Organism: Homo sapiens
Source: Enrichr library LINCS L1000 Chem Pert Consensus Sigs
Set type: genes differentially expressed after treatment with a drug or compound
Resource: https://maayanlab.cloud/sigcom-lincs/#/Download

Up-regulated or higher (245):
FYB1, NEUROD1, STC1, TMEM158, TIMP4, GATM, SLC26A3, NES, ID3, HLA-DPA1, GALC, PNMA2, MELK, KRT7, GAL, PSCA, KANK2, LMNB1, UGT2B17, ALDH2, CEBPA, IL11RA, GNAS, MAN1C1, UBE2C,
SKP2, ASPM, FHL1, PCNA, ATM, TOP2A, POU2AF1, IGFBP5, CALD1, CCNB1, LEF1, ADARB1, HLA-DQA1, CCND1, PCSK1, CPE, SRSF1, LGALS1, COL4A6, RACGAP1, SLC38A1, TCF7, RARRES1, SELENOP, MT1X,
TUBB4B, SPINK4, SEL1L3, LCK, NPTX1, FABP6, CSRP2, HMGB1, FOXF1, DLD, KCNJ16, GLT8D2, GNG11, MAPK13, COTL1, CACNA1A, PRKAR2B, MARCKSL1, CDC20, PTCH1, KANK1, EDN3, CDK14, SORD, PSIP1,
C3, SLC35G2, PDIA3, PCMTD2, USP7, TRHDE, RREB1, SELENBP1, MDK, TGFB3, APBA2, CRABP2, PLBD1, NIT1, CTNND2, DPYSL3, DNAJB6, JCHAIN, SUCLG2, DNAJA3, CXCL9, MXRA5, NR2F1, ADH1B, SPARC,
ATXN7L3B, SPINK1, ZNF117, CD79A, SPINK5, PAX6, CTSC, GSDMB, POLG2, CDC25B, SCG5, FXYD5, EFHD2, ZG16, CCNA2, SCG2, MFAP4, MKRN1, C1S, TYMS, AKAP12, RRM2, CDIPT, MAGEA12, GCG,
SGCE, BRINP3, COL6A1, ACTG2, CASP8, HLTF, AXL, FGL2, HNRNPH1, HIRA, ZNF91, MAGEA3, CENPF, PRC1, NEK2, CXADR, MAGEA6, APOBEC3B, ACTR2, IKBKE, GSTK1, ZFPM2, RANBP1, NELL2, CFD,
TFPI2, TPBG, SLC24A3, SLC4A4, IFITM3, PRSS3, GPRC5A, DSTN, FOXF2, SSX1, BLVRB, HMMR, PRDX2, CEACAM7, CD19, ATP10B, HK2, TMT1A, DEPDC1, NRN1, PLIN1, IL27RA, TGFBI, PAX5, RUNX1T1,
CAV1, ARHGAP44, FKBP4, TENT5A, SI, ALDH7A1, FCGBP, MAB21L1, STMN2, PDZK1IP1, ATP6V0E2, CLCA4, PSRC1, KCTD14, DHRS11, VAMP1, PTTG1, MYBL1, SCNN1A, FKBP1A, KIF20A, TMEM176B, POSTN, KRT19, TUBB2B,
RNPEP, RHOBTB3, MARCKS, CXCL12, HLA-DPB1, IL6ST, KLHDC2, CHMP6, ADA2, OLFM4, STUB1, OXA1L, PPOX, TFF1, CRKL, PIK3CD, TRIB2, HHEX, MBTPS1, HNRNPA2B1, GINS2, ADAM22, APLP2, PDIA4, GPD1L,
CD302, CANT1, TRMT5, ADD3, PEX11A, CITED2, RNASET2, SRPX, CHGB, DUOX2, ASPH, CLCA1, SORL1, CEACAM5, HLA-DQB1, NPIPB3, OS9, TNFRSF21, FABP7, LUC7L3

Down-regulated or lower (243):
ABCC4, ABCG1, ACYP2, ADAM8, ADGRG2, ADRB2, AGTR1, AHCY, ALCAM, ANO3, APBB2, AQP9, ARAP2, AREG, ARPP19, ASRGL1, ATF3, BAG6, BAMBI, BCL2A1, BEX4, BGN, BIN1, BRD2, C9,
CARMIL1, CCL20, CCN4, CD300A, CD93, CHIC2, CHST15, CKM, CLDN10, CLEC3B, CLIC5, CNIH1, COBLL1, COL2A1, COLEC11, COX7A1, CRIP2, CRIPT, CSF2RB, CSTB, CXCL8, CYB5R2, CYP1B1, CYTH2, DAPK1,
DAXX, DDX3Y, DEFB1, DLK1, DLX5, DMD, DNAJB9, DPH2, DUSP8, EFHD1, EIF1AY, EIF2S1, ENPP2, ENPP4, ENY2, EPHX1, ERG, ESR1, EVI2A, F5, FGFR4, FOSL2, FRMD4B, FTH1, FXR1,
GAS1, GBA3, GCNT1, GJA1, GLYAT, GNA15, GPX2, GPX7, GRB14, GRB7, GSTO1, GUCY1A1, GUCY1B1, HDAC9, HDLBP, HERC5, HMOX1, HSD11B1, HSPA1A, HSPA2, ICAM1, ICAM2, IER5, IFI27, IFI6,
IGFBP1, IGFBP2, IGFBP3, IL1B, IL1RN, INTS6, IRF7, ITGB4, ITM2A, JADE3, KDM5D, KLF11, KLF4, KLF6, KRT14, KRT23, LAMC2, LAMP3, LAMTOR3, LIMS1, LRRC15, LSM5, LTBP3, LYVE1, MARCO,
MEF2C, MME, MMP12, MMP19, MS4A4A, MX1, MYBPC1, MYCN, MYL1, MYO5A, MYO6, NDUFB5, NELFE, NEU1, NKX3-1, NOP53, NOTCH1, NOTCH3, NPY1R, NR1H2, NUDT9, OSBPL8, PAK1IP1, PALMD, PAPSS2,
PDLIM5, PDP1, PEG3, PENK, PLA1A, PLD3, PMAIP1, PNKP, PPBP, PPP1R15A, PPP1R16B, PRKCH, PRKCQ, PRL, PRPF4, PSEN1, PSMB8, PTGS2, PTK7, PTOV1, PTS, PTX3, RAB29, RAB40B, RAC2,
RAPGEF5, RASL11B, RGCC, RNASE1, RNH1, RPS4Y1, RPS5, RRAS, RRP12, RWDD1, S100A8, S100A9, SAR1B, SAT1, SCD5, SCGB1A1, SCGB2A1, SEC61B, SELE, SELENOW, SERPINB2, SIK1, SIX2, SLC17A1, SLC1A1,
SLC1A4, SLC41A3, SMYD3, SPP1, SPRR3, SQLE, SRC, SREBF1, SRGN, STAR, STAT4, TAC1, TACSTD2, TBC1D9, TDP2, TESC, TEX30, THBD, THBS1, THBS2, TIMM9, TIMP3, TKTL1, TM4SF4, TNFSF10,
TNNC1, TNNI2, TNNT1, TPST2, TSEN34, TSNAX, TSPYL5, TTN, TXNDC9, UCHL3, VEGFC, VNN1, VRK3, VSIG4, WIF1, ZBTB18, ZFP36, ZW10

Gene list: Moracizine
